Organism: Homo sapiens
Source: Enrichr library Sciplex Drug Perturbation Signatures 2025
Set type: genes differentially expressed after treatment with a drug or compound
Resource: https://jaspar.elixir.no/

Up-regulated or higher (498):
AAK1, AARS1, ABCB10, ABCC1, ABHD18, ABHD2, ABHD3, ABHD5, ABL1, ACAP2, ADAMTS14, ADAMTS3, ADD2, ADGRE2, AFF4, AGO3, AHI1, AIG1, AK1, AK4, AMBRA1, AMMECR1, ANGPT1, ANKLE2, ANKRD28,
ANO10, AP2A1, AP2B1, ARHGAP18, ARID1B, ARL8B, ASF1B, ASH1L, ASH2L, ATAD2, ATAD5, ATG7, ATM, ATP2B4, ATXN7L1, BAZ1A, BAZ1B, BCAP29, BCL2L1, BIRC6, BLM, BLVRB, BMP2K, BRCA1, BRIP1,
BTAF1, CALU, CAPZA1, CAPZB, CARD11, CCAR1, CCM2, CCNE2, CD58, CDC42BPA, CDC42BPB, CDC45, CDC6, CENPC, CENPK, CENPP, CEP128, CEP152, CEP350, CEP57L1, CFDP1, CHD4, CHEK2, CHIC2, CHST11,
CLEC16A, CLIP1, CLIP2, CLSPN, CLSTN1, CMBL, CMIP, CNOT1, COA1, COCH, COMMD1, COMT, COP1, CORO2A, COTL1, CPQ, CR1L, CRLS1, CTDSPL, CYTH3, DENND1B, DENND4A, DENR, DGKH, DGLUCY,
DHDDS, DHRS3, DIAPH3, DIDO1, DLK1, DMXL1, DNA2, DNAJC1, DNAJC6, DNM1, DOCK2, DPY19L4, DST, DTL, E2F7, EEA1, EFCAB10, EFL1, EHBP1, EIF4ENIF1, EIF4G3, ELAPOR2, ELF2, ELOVL6, ENOSF1,
EPB41L5, EPS15, ERC1, ERO1B, ESCO2, EXO1, EXOC3L2, EXOC6, EZH2, FAF1, FAM13B, FAM184A, FAM193B, FANCA, FANCI, FAXDC2, FBXL13, FDPS, FGF13, FKBP5, FLNB, FLYWCH1, FNDC3B, FOXK1, FOXO3,
FOXRED1, FRMD8, FRYL, FXYD5, GABRG3, GALK2, GALM, GALNT10, GALNT11, GALNT12, GDA, GEN1, GFOD1, GIPR, GLO1, GMFG, GMPR, GOLGA8A, GOLM2, GORASP2, GP6, GPHN, GPR107, GPR158, GSE1,
GTF2I, GTSF1, HAT1, HBA1, HBE1, HBG1, HBZ, HDAC7, HECTD1, HEMGN, HERC1, HEXB, HIPK2, HM13, HPCAL1, HS2ST1, HSDL2, HSPG2, IARS1, IDH2, IGFBP4, ILRUN, INTS7, IPO9, IQCB1,
ITFG1, ITGA2B, KAT2B, KCNK1, KDM2B, KDM3B, KDM6A, KIF13A, KIF1B, KLHL22, KLHL23, LETMD1, LGR4, LIMS1, LIN54, LMO2, LNPEP, LRBA, LRCH3, LSR, LTBP1, LYL1, MACF1, MACROH2A1, MAN1A1,
MAP3K2, MAP3K5, MARCKSL1, MASTL, MAU2, MBOAT2, MCM10, MCM4, MEF2A, MEF2C, MELK, MFGE8, MFHAS1, MGME1, MICAL3, MICU1, MMS22L, MND1, MSH2, MTBP, MTHFR, MUSK, MYB, MYBL2, MYH10,
MYH9, MYL4, MYO19, MYO1D, MYO3B, MYO9B, NAA40, NAV1, NCALD, NCAPG2, NCOA7, NECTIN2, NEDD4, NEMF, NETO2, NFAT5, NFATC2, NFATC2IP, NFIA, NIBAN1, NIPAL3, NLK, NLRP1, NMU, NPLOC4,
NPRL3, NUCB2, NUP107, NUP160, OAZ1, OGDH, OPHN1, OSBPL3, OSBPL6, OXR1, P2RX1, PABPC1, PACS1, PARD3, PARD3B, PCDH9, PCLAF, PCM1, PDS5A, PDZD8, PFDN2, PHTF1, PI4KA, PICALM, PIGL,
PIK3CB, PIP5K1B, PLA2G6, PLAGL1, PLCL1, PLEC, PLEKHA5, PNKD, POLA2, POLD3, POLK, POLR1A, PPM1E, PPP1R16B, PPP1R9B, PRIM2, PRKACB, PRKAR1B, PRKCB, PRKDC, PRP4K, PRPF38B, PSD4, PSMD14, PTK7,
PTPN1, PTPN7, QPRT, RAB10, RAB12, RAB31, RAB3GAP1, RAB3GAP2, RAB6A, RABGAP1L, RAD51B, RAD51C, RANBP9, RAP1B, RBBP6, RBFOX2, RBL1, RBM20, RBMX, RCOR3, RELN, RERE, RESF1, RHAG, RHBDD2,
RHCE, RHD, RILPL2, RNF19A, RNF207, RNF24, RNF4, ROBO2, RORA, RPL11, RPL9, RPS21, RRM1, RRM2, RTN4, RUNX1, SART3, SCG3, SDCCAG8, SENP5, SEPTIN6, SERPINB9, SETX, SFMBT2, SGPP1,
SIK2, SLC10A7, SLC11A2, SLC20A1, SLC22A23, SLC25A12, SLC25A15, SLC25A37, SLC29A1, SLC39A11, SLC40A1, SLC6A6, SLCO2B1, SLMAP, SMC5, SNTB2, SNX29, SNX4, SOX5, SOX6, SPC24, SPC25, SPNS1, SPTA1, SQLE,
SRPK2, SRSF10, SRSF11, SRSF4, SSH2, ST3GAL2, ST6GAL1, ST8SIA6, STAT1, STAU2, STIL, STRIP2, STRN, STYXL1, SUGCT, SYCP2, TACC1, TAF15, TANGO2, TANK, TAPBP, TARS1, TBL1X, TCF3, TEAD1,
TEC, TET1, TFPI, TFR2, THRAP3, THRB, TMCO1, TMED4, TMEM108, TMEM131L, TMEM161B, TMEM164, TMEM181, TMEM245, TMEM41A, TMEM63A, TNFAIP8, TNFRSF1B, TOX4, TP53BP2, TRAF3, TRAK2, TRAM2, TRAPPC9, TRIM38,
TRIM56, TRIT1, TRPC1, TRPM7, TTC3, TTC7A, TTI1, TUSC3, TUT4, TXNDC16, TYMS, UBE2D2, UBE2E3, UBR1, UBR5, UBTF, URGCP, USP37, USP49, VPS45, VRK1, VRK2, WARS1, WDHD1, WDR33,
WDR59, WDR62, WNK1, WRN, WT1, XPO1, XRCC2, YES1, YIF1B, ZDHHC14, ZEB2, ZFAND3, ZFPM1, ZFYVE28, ZGRF1, ZHX3, ZNF251, ZNF346, ZNF367, ZNF431, ZNF83, ZNRF1, ZYG11B

Down-regulated or lower (499):
AKR1A1, SLC2A3, SETD5, TUBD1, ARF1, ALG13, NOLC1, SAMSN1, DARS1, ANKRD11, GATAD2B, SLC20A2, KLHDC10, GNPDA1, TNRC18, TAOK3, SCAF11, HLCS, TMEM87A, PEX6, EIF3I, NR2C2, AGFG1, ZNF146, RPL7L1,
GCLM, IGF2BP1, SCFD1, RB1CC1, ARID4B, PIF1, INO80, GCN1, RHEB, RYBP, NKTR, SCYL2, DLG1, CTBP2, RPS19, KIF2A, CUX1, LBR, CCND3, USP15, FARS2, SCAP, MMAB, CENPF, PRPF8,
PA2G4, TAMM41, GPSM2, TANC2, TNIP1, TCTN3, ATP2B1, TBC1D5, AVL9, DCAF10, CSPP1, SYK, PDSS2, UBE2G1, RNF149, BAZ2B, NONO, POM121C, ETF1, CABIN1, ROCK1, CEP57, CBL, MBD5, VIM,
PPM1F, UBE2N, TPX2, TOP2B, LMNA, ANTXR2, PSMD5, ACBD6, LARP4, EXT1, RFX3, SPPL3, STAU1, GFPT1, CRKL, CSE1L, RPS11, PRR16, GPATCH8, SMC4, EGLN3, ANKIB1, PLCB1, KAT6A, JARID2,
NOL9, SLC35D4, ANKRD17, RPL8, DDX46, RICTOR, RC3H1, MSMO1, LEPROT, FOXK2, PPIB, H3C4, SLC35F5, ZMPSTE24, MED12, RSF1, NBAS, POFUT4, NUCKS1, MOB3B, ADGRB3, FBXL20, DNAJC5, MBOAT7, MLEC,
LOC112694756, SBNO1, EPB41, MIER1, RPLP2, PHF3, CCNI, UBR4, HNRNPUL1, LDLR, USP32, TMEM131, SYNCRIP, PRRC2C, MAML2, GLUL, MDM4, REEP3, GRAMD1A, SMYD3, CCT6A, ACBD3, AFF1, AAGAB, ARL15,
TRIM24, GPATCH4, CALR, SEPTIN9, NAPG, RHOH, GPBP1L1, MRTO4, HSPD1, HNRNPM, ZFC3H1, BAZ2A, LMAN2, MED15, SYNGAP1, ZFYVE9, NUP42, DDX10, RPL15, HERC2, SH3D19, FASN, CDK17, MTPN, NUP98,
DYRK1A, BOD1L1, PSMA1, RPL37A, POGZ, VWDE, U2SURP, SIL1, PPA1, TBCK, NARS2, SERP1, PTGES3, MTREX, EIF3M, SZRD1, TENT4A, GPC5, UBE3D, MEIS2, PPP1R12A, ACACA, ZC3H15, AURKA, ILF3,
KAZN, IMMP2L, TOP3B, RLF, MTFR1, ASPH, EIF4E, DNAJC11, SON, UBB, SATB2, CLNS1A, TPR, RPL38, MARCHF6, SUPT3H, ECSIT, PPA2, BCL2L13, MPHOSPH10, KLHL36, DDOST, PMEPA1, SUMF2, EP300,
NDUFA10, ATL2, TGOLN2, STT3B, PPP4R3A, NMT1, ZBTB20, BUB1, NFE2L2, TPST2, SREBF2, CKAP5, MARCHF3, FLNA, TSC22D2, TNPO2, SLC4A2, CASS4, CCSER2, MACROD1, TCP1, GBE1, DCHS2, SLC1A5, CUL5,
RPRD1A, EIF2B3, GDNF, ARID4A, HNRNPD, CSDE1, KMT2C, PPTC7, UBP1, H4C3, VEGFB, RAB27A, TRAPPC8, EIF2AK1, XRCC5, KMT2A, PSME4, EIF4B, WDR43, LRRFIP1, ATP6V1F, ZZZ3, AOPEP, KPNA4, URB1,
CMSS1, HDGF, SLC25A33, UBE3C, EDEM3, TIMP1, NPEPPS, CAMKMT, PUM3, CHEK1, ECPAS, CRPPA, H2BC8, TAF2, PRKCA, NAA50, ABCB8, RPL27A, ABL2, NME7, WASF2, NOP58, ARID1A, TMEM50B, ITGA5,
ELP2, HNRNPA2B1, MAML3, PCNP, VPS29, PRKCSH, BSG, RTN3, ARFGEF1, PKM, JUP, HSP90B1, VTI1A, DDX24, SMIM44, RSL24D1, UBAC2, RPL28, RSBN1L, KDM2A, LSG1, RBM14-RBM4, IGF2BP2, HSP90AA1, VPS36,
RBM15, KRT18, SKI, HNRNPR, OCIAD1, ERI1, USP6NL, SPTBN1, WWC2, MED13L, LRRC61, SF3A3, MYADM, COPA, SPG11, CENPE, KHSRP, RTF1, HMG20B, RRP1B, PTP4A2, LIN28B, RAPGEF1, IL6ST, LRPAP1,
MTCL2, BPTF, COMMD10, ZBED4, KRT8, EIF4G1, GAPDH, FHIT, CDK12, KMT2D, MTCL1, SCAF8, RPS2, IGF2BP3, PPP2R5C, TAF4B, NR3C1, HSPA5, CCNB1, TAF4, SNX3, PLIN3, NCAM2, TXLNG, FER,
HSPA9, SHPRH, NCAPD2, ATP1A4, CDYL, SAMD4A, INSIG1, TIAM2, KPNB1, ATXN3, GNGT1, HADHB, ATXN2, MKI67, FAAP20, CTCF, SCD, PRDX1, SLC27A4, KCNMB3, LRRC8B, TRAPPC10, PARK7, ARHGAP21, UBL4A,
ALDH1A2, CCT4, PGK1, TBL1XR1, PRR11, RCC1, TNIK, CCNY, STAT5B, RC3H2, STAT3, CCT3, TAF1, UBE3A, DDX6, SNRNP40, UBE4B, ACSL3, SLC6A8, SND1, NUP133, MAPKAP1, NDC1, RPS8, SMARCA4,
AP3B1, ANP32A, AGPAT3, STIP1, H2AC6, SLC7A6, SSR1, MARK3, RPL19, EZH1, IPO7, SUMF1, ASPM, HELZ, GPBP1, LARP1, SOS1, ELOVL5, TMEM135, HSP90AB1, PTDSS1, POLR2A, PRKAR2B, OSBP, RABEPK,
CALN1, LNPK, SCN9A, HNRNPC, PHIP, DIAPH1, ZCCHC7, HNRNPF, CAB39, MORF4L2, RBM19, EGFL7, ITGB5, CDC14A, EIF3H, PPP6R3, SRRM2, FBXL17, MTDH, AGAP1, BTRC, SETD2, UBE2E1, UBE2G2, EIF3A,
TSLIG1, CHLSN, KDM4B, EGLN1, ANKRD12, USP53, ZNF124, SRMS, RRBP1, ATXN2L, CRADD, SLC30A7, ARID2, PHKB, DLGAP3, DSCAM, POU2F1, KIF14, BNIP3L, ENO1, EXOSC1, P4HA1, FBXO11, UPF3B

Set: K562 CYCLOCYTIDINE HCL 100NM 24H
